# ORC3

Organism: Homo sapiens
Source: Harmonizome dataset LINCS L1000 CMAP CRISPR Knockout Consensus Signatures
Set type: gene perturbation
Association: gene-gene associations by differential expression of gene A following perturbation of gene B
Measurement: gene expression by L1000 assay

origin recognition complex, subunit 3. The origin recognition complex (ORC) is a highly conserved six subunits protein complex essential for the initiation of the DNA replication in eukaryotic cells. Studies in yeast demonstrated that ORC binds specifically to origins of replication and serves as a platform for the assembly of additional initiation factors such as Cdc6 and Mcm proteins. The protein encoded by this gene is a subunit of the ORC complex. Studies of a similar gene in Drosophila suggested a possible role of this protein in neuronal proliferation and olfactory memory. Alternatively spliced transcript variants encoding distinct isoforms have been reported for this gene. [provided by RefSeq, Jul 2008] (NCBI Entrez Gene Database, 23595)

Increased expression (250):
CXCL8, CHAC1, THBS2, ADM, ASS1, H2AC6, IFIT3, HSPA1A, PPBP, CX3CR1, UCHL1, MAL, XIC, COL5A2, CDKN1A, IFIT1, CLTB, ISG20, KCNJ16, MME, PDZK1IP1, MT1X, SERPINB2, KRT14, CCL20,
KRT17, BAMBI, POSTN, RALB, NT5E, CALB1, IFI27, SCGB2A1, LYPD1, SPINK1, CASP10, GADD45A, LGALS3BP, SERPINA5, DEFB1, SERPINA1, ATF3, TMEM140, HSPA6, MX1, TFPI2, MVP, POLDIP2, PI3, MX2,
DIPK1A, RGS4, PITX3, GPRC5A, OPTN, RRAS2, TRIM22, PLS3, CAST, TNFSF10, OXTR, LY96, GBP2, DOK5, TUBB2B, RGS10, MT1H, H2BC5, IFI16, STC1, SLC2A5, MT2A, HDAC9, BBOX1, PLK1,
DDIT3, RCAN1, ADD3, SLPI, PLAUR, PRAME, EVI2A, ZFP36L2, PMAIP1, LAMC2, MT1HL1, TNFRSF10B, RTP4, IFI44, KLK10, IRF7, SNHG32, PF4, OSBPL9, ANXA1, EDN1, PFKFB3, ZMAT3, RELB, SULT1C2,
SP140L, SP100, UPP1, SH3GLB1, SLC2A1, ANK2, MDK, STC2, CEMIP, MMP7, UBE2L6, TUBB2A, BCAT1, MXRA5, SCGB2A2, CXCL2, CLEC2B, CAPN3, MT1G, MAP1LC3B, VTCN1, CCN2, ISG15, FMO1, RNASET2,
SAT1, CLEC2D, CD55, MAP3K7CL, NOX4, TM4SF1, GJA1, AMDHD2, CFI, OLFML3, OAS2, SERPINB1, PEG10, SP110, TP53I3, ALDH7A1, VNN1, AQP3, RBM34, INHBB, SCPEP1, KRT15, ECM1, PTHLH, IFIT2,
SAMD9, GLDC, IL32, SLC6A14, H1-2, IKBKE, TSPAN8, TNIP1, TIPARP, SRPX2, INHBA, PHACTR1, MICB, DAXX, ASNS, RPL36, PAK1, HSPB1, PLLP, SLC2A3, RSAD2, IFI44L, LAT2, H2BC12, NSG1,
AAMDC, PLAAT3, ERAP2, MMP11, DNAJB2, E2F2, CXCL14, IL15RA, TPBG, SERPINB8, NEU1, MT1F, EIF3F, GYPC, CLIC5, GPR137B, OGA, FHL2, FGG, TREM1, TCL1A, AIM2, DKK1, P3H2, KCNJ15,
STEAP1, CEL, MAFF, VNN2, VEGFA, HOMER1, GMPR, PLAU, VPREB1, PRKCA, C3, MAST4, SUPV3L1, UROD, TNFSF4, PLIN3, RIPK2, CNN2, NDRG1, E2F5, SH3TC1, FGF1, LGALS4, RAB8B, EIF2S2,
RAB29, CRYAB, HSPA12A, CYP27B1, WIF1, FOXO1, CX3CL1, PPA1, HLA-B, FXYD5, ATF4, CLDN10, IFI35, PLAAT4, ME2, TIMM22, ALOX5AP, APOL2, STON1, ANXA2P2, TRIP6, IRF1, VCAN, SP140, S100A10

Decreased expression (249):
MAP7, CLU, RAD23B, EXPH5, PHACTR2, SPARCL1, RPS4Y1, KANK2, CCL19, CPB1, TPSAB1, PBX1, RAPSN, MYO5C, FXYD6, FOXF1, SLC26A2, CPA3, AGR2, ALDH3A1, EFNB2, RNASE1, KDM5D, PLPP3, EREG,
HSD11B1, CDS1, TMSB15A, MGP, ZBTB18, IMPA2, HPGD, NFATC3, H1-0, CCP110, HMGN5, TSPYL5, CSRP3, PMP22, SRC, CYP2B6, NAA15, AGPAT5, ARHGAP29, MAOA, DPYSL2, IARS2, KCND3, PRKACB, ADAMDEC1,
SDC2, HELLS, NR2F1, PSD3, DACH1, SLC27A2, FIS1, GUCY1A1, CPS1, UGT2B17, KLHL23, REEP1, NUSAP1, DPT, MAD2L1, SRSF1, PRKCB, BMP4, ERBB3, CST3, PAXIP1, LMNB1, INPP5A, LGR5, ADH1C,
GNA11, MFHAS1, SLC37A4, INSIG1, EIF4G1, MCM2, FASN, FUCA1, HNRNPA0, EPAS1, DNAJA3, RRAGA, PBK, ACKR1, CYP3A4, ENPP2, PIK3R1, PRUNE1, LRIG1, NPEPL1, ELN, CD40, TOP2A, SLCO4A1, CHN1,
RACGAP1, PPP3CA, KIF20A, FEN1, OLFM1, NEAT1, TOX3, TIMP3, NBPF10, PLA2G7, HMGB1, EIF1AY, CLGN, CERK, PDK3, HOXA10, AKR1B1, GPM6A, NPY, ERG, PAPSS1, GPSM2, CCDC47, CNNM3, AMACR,
AIMP1, NPM3, ALDH3A2, PPA2, AP5M1, MYB, GLOD4, CNOT7, EPHB2, ANKS1A, SLIT2, SUB1, SLC16A6, HSD17B6, SH3BGRL, SAP30, ZSCAN31, REG3A, BCLAF1, PDLIM3, DEK, CEP350, CEACAM6, ISL1, PRDX2,
TBX3, METRN, FGFR3, TAF15, VWF, LEPR, E2F8, CHN2, PAN2, NUCKS1, CENPU, SCARB2, LOXL1, GINS1, USP1, TFAM, LUC7L3, HBB, PAX6, KIF14, BRCA1, LBR, LGALS1, ATF1, GET1,
SLC27A5, ROCK2, IPO9, CHI3L1, USP7, RASIP1, COL4A3, C1QA, GNAI1, PLN, OLFM4, DEGS1, HIRA, CRIP2, KIF5B, ZMIZ1, SIAH2, TMEM100, CES1, ANGEL2, PRC1, EPHX2, SLCO1B3, PTCH1, APMAP,
SRD5A1, CD163, TRMT11, ISOC1, SRP9, SPINK2, IL13RA2, GATA2, TNFSF13B, MTHFD1, ABCB6, DBF4, COQ2, MAP3K5, SEMA4C, PCP4, H2AZ1, CCND1, RHOBTB3, NMU, ELOVL6, ENOSF1, TPD52L1, ARL4A, ZBTB38,
NETO2, TNS2, IFT81, SERPINE2, MRTFB, BTBD3, CCL21, PRPF19, CLDN4, SUV39H1, HNRNPR, ECHDC2, ANKRD17, LGR4, EPB41L4B, TBC1D9, EML3, SRRM2, GRHL2, CHP2, UBP1, RPS6KA5, THAP12, DLGAP5

Link: https://ncbi.nlm.nih.gov/gene/23595
